Organism: Mus musculus
Source: Enrichr library RummaGEO DrugPerturbations 2025
Set type: genes differentially expressed after treatment with a drug or compound
Resource: https://rummageo.com/

Up-regulated or higher (19):
- Adgrl1 (adhesion G protein-coupled receptor L1)
- Agap2 (ArfGAP with GTPase domain, ankyrin repeat and PH domain 2)
- B3galt5 (UDP-Gal:betaGlcNAc beta 1,3-galactosyltransferase, polypeptide 5)
- Cacna1h (calcium channel, voltage-dependent, T type, alpha 1H subunit)
- Cracdl (capping protein inhibiting regulator of actin like)
- Cyth1 (cytohesin 1)
- Dbp (D site albumin promoter binding protein)
- H6pd (hexose-6-phosphate dehydrogenase (glucose 1-dehydrogenase))
- Hif3a (hypoxia inducible factor 3, alpha subunit)
- Klf13 (Kruppel-like transcription factor 13)
- Metrn (meteorin, glial cell differentiation regulator)
- Nsmf (NMDA receptor synaptonuclear signaling and neuronal migration factor)
- Pitpnm2 (phosphatidylinositol transfer protein, membrane-associated 2)
- Plppr2 (phospholipid phosphatase related 2)
- Psd (pleckstrin and Sec7 domain containing)
- Rilpl1 (Rab interacting lysosomal protein-like 1)
- Rprml (reprimo-like)
- Sez6l2 (seizure related 6 homolog like 2)
- Wnt8a (WNT family member 8A)

Down-regulated or lower (1298):
Rnf217, Bmp3, Phc3, Far1, Myef2, Sptbn1, Zfp711, Shc3, Lcor, Avl9, Snap91, Ccdc186, Dcaf6, Gan, Map2, Vamp4, Deptor, Pik3r3, Mars2, Cdc42bpa, Mybpc1, Creld2, Pphln1, Tjp1, Fbxo48,
Sox6, Senp6, Plxdc2, Atp2a2, Hecw1, Tnik, Tet2, Ralgapa1, Rmnd5a, Rsrc1, Erp44, P2ry12, Gspt1, Ccpg1, Dhrs3, Homer1, Kcnma1, Cycs, Unc5c, Cnot2, Exoc5, Dpp8, Cacna2d1, Akap5, Chd2,
Hspa8, SIAH1, Pde4d, Mapk8, Sptlc2, Tug1, St3gal1, Marchf1, Mier3, P4ha1, Mmaa, Clasp1, Pclo, Mettl4, Cdadc1, Hells, Uggt1, Thoc7, Chl1, Ugcg, Enah, Mapk6, Tmx3, Ptgfr, Lrrcc1,
Ptprk, Nol8, Upf2, Tnks, Esco1, Polk, Prkci, Cbx5, Dok5, Stox1, Tent2, Zbtb10, Ddhd1, Dok6, Mgat5, Ipo8, Ccdc39, Syt1, Cops3, Gfm1, Dhx15, Egfr, Pcdh18, Tpm3, Nt5c2,
Nmt2, Prkar1a, Tfg, C1galt1, Traf5, Capn7, Hnrnpa2b1, Zfx, Tubgcp4, Pcdh17, Rab11a, Rsbn1, Gcnt1, Zdbf2, Nktr, Mrps27, Tmx2, Tmem106b, Washc4, Necab1, Rc3h2, Bace2, Cep170, Dmxl2, Ift22,
Pcdh9, Tlk2, Rb1cc1, Sltm, Chd6, Pcdh7, Tcp1, Txnl4b, Tmem243, Thoc1, Pparg, Mapre2, Fat1, Jam2, Zfp280d, Mmp16, Agpat5, Rab11fip2, Smg1, Zfat, Gad2, Arih1, Klf5, Hsp90b1, Atp5if1,
Tnfrsf10b, Ppm1l, Cpe, Cmpk1, Lrp8, Rabep1, Cdc50a, Acvr2a, Zfp639, R3hdm1, Dync1i2, Ints10, Rai14, Sorbs2, Txnl4a, Dnm1l, Ro60, Slc2a13, Ptprd, Tmod2, Pcm1, Ints2, Cdc14b, Tbl1xr1, Hdgfl3,
Fam135a, Slf1, Arpin, Arl6, Mrpl45, Chst9, Ipcef1, Hif1a, Acer3, Lrif1, Hook3, Cdk13, Celf4, Raph1, Rtraf, Tmem217b, Omd, Tyw2, Epb41l4b, Serpine2, St6gal2, Vps41, Pde9a, Pdzrn4, Ncam2,
Tmtc4, Otud6b, Lif, Ubp1, Mbtps1, Ubqln2, Kifap3, Ipo7, Ppp1r12a, Calr, Mfn1, ZNF23, Arsk, Abca9, Cplane1, Rasa1, Brme1, Mbnl1, Hook1, Ssr3, Arid2, Sowahb, Gprasp3, Gng4, Nalcn,
Ago3, Dnajc24, Idh1, Bcl6b, Kras, Fmr1, Cetn3, Pdhx, Cul3, Slc35a5, Klhl7, Chordc1, Clasp2, Mecp2, Carnmt1, Cdk2ap1, Csrnp3, Gclm, Atp1b2, Ift74, Chm, Cops2, Sestd1, Gabra3, Fgf1,
Rnf144a, Oprm1, Taf1b, Dynll1, Smc5, Ppp4r3b, Gabrb2, Emc2, Gpr101, Arpp21, Tnni3k, Arcn1, Alms1, Tnni1, Ints6, Ccdc88a, Adam22, Stmn1, Glrx2, Sfmbt2, Cdh2, Zfp462, Sdc2, Ptpn2, Sash1,
Dennd1b, Mtcp1, Dnase1, Cand1, Creb1, Chml, Inpp1, Ap3s1, Pak5, Kpna4, Hmcn1, Sorbs1, Uprt, Vps13a, Ice2, Ptpn18, Ankrd17, Adgrv1, Acsl4, Sel1l, Ktn1, Cacybp, Ergic2, Mims1, Bcl2,
Xrn1, Rabgap1, Herc4, Rasa2, Vbp1, Slc26a4, ZNF174, Orc4, Cdk7, Elavl2, Trappc6b, Pde1a, Micu3, Kcnj16, Kitl, Ugp2, Herc6, Tbr1, Apc, Sccpdh, Hexa, Htr1a, Dlg1, Taf9b, Tmem167,
Ints8, Fam81a, Egflam, Erlec1, Chrne, Itpr2, Guf1, Ptcra, Ankrd23, Oxnad1, Rpp30, Tppp, Il12rb1, Scai, Ptprz1, Ttc9c, Cage1, Cav2, Slc25a36, Snu13, Mef2c, Rif1, Hsp90aa1, Tenm3, Me2,
Cdc73, Lrrn3, Birc6, Zc3h6, Slc25a40, Gapvd1, Gabrg3, Rc3h1, Amot, Lrch3, Wsb1, Itga10, Cmtm6, Klhdc1, Gng13, Uhrf2, Ern2, Bivm, Fermt2, Pigu, Gabpa, Slc38a9, Gtpbp8, Dock3, Sesn3,
Fam180a, Usp7, Fam199x, Purb, Zfp451, Iws1, Atp8a1, Dnajc7, Prpf39, Tmem260, Zfp322a, Afdn, Lss, Atp2c1, Wwp1, Tpp2, Sirt5, Fut9, Rufy2, Nudt4, Zfp654, Tbc1d23, Brinp3, Miga1, Flt1,
Rbm28, Eml5, Snrpb2, Rabgap1l, Ncoa7, Lmo2, Hnrnpu, Atp11b, Usp47, Vsnl1, Vstm2a, Xkr4, Dsel, Baz2b, Slc4a10, ZNF292, Hnrnph2, Riok2, Azin2, Eps15, Psma3, Osbpl1a, Slc44a5, Dop1a, Nyap2,
Coa4, Ipo9, Ryr2, Hivep1, Elavl4, Igbp1, Or5au1, Rgs17, Amer2, Clvs1, Spred1, Fam185a, Pnpla8, Etnk1, Gprasp2, Gdpd5, Slc38a1, Nsg2, Serinc3, Sugt1, Sanbr, Smarca5, Gucy1a1, Cct6a, Rida,
Lix1, Nipbl, Cpd, Homer2, Fam76b, Cux1, Klf7, Pkn1, Cpsf6, Id2, Prdm11, Tnnc1, Dzank1, Cfap58, Itga6, Slc20a1, Nsd3, Chek1, Lrrc8e, Stt3b, Haus8, Rybp, Trim9, Ddx5, Arhgap29, Mad2l1,
Lhcgr, Gpm6b, Sec61a2, Efnb2, Ccdc136, Tnc, Znhit1, Lamtor5, Vps35, Commd3, Alg10, Gpr26, Casq2, Ostn, Rpgrip1l, Pdk2, H3c13, Smim10l1, Nek1, Ythdf3, Ppih, Pdk1, Tcaf1, Slc39a8, Cul2,
Ttbk2, Elapor2, Fgf7, Minar1, Golph3, Pfkp, Lclat1, Appl1, Tbc1d19, Rbm33, Creg2, Ppp2r5a, Cyp19a1, Emc7, Tmem245, Col6a2, Cadm1, Slc18b1, Slc35g2, Med12l, Zcrb1, Nectin3, Fndc3a, Rel, Lmbrd1,
Fkbp3, Dpp10, Rock2, Cpne2, Atrx, Taok1, Inpp4a, Rims1, Pikfyve, Acvr2b, Tle4, Psmd11, Flrt3, Adgrl3, Dis3, Fkbp4, Med14, Prr36, Uba6, Exph5, Lama4, Slc1a3, Psd3, KIAA1549L, Dennd10,
Trex1, YAE1, Exoc1, Rbbp4, Cdh9, Cers4, BOD1L1, Exoc3l, Hdx, Pdzrn3, Npat, Mapda, Rbm14, Paxbp1, Cdh18, Ccar1, Adamts2, Gpr20, Stra8, Pde5a, Satb1, E2f5, Unc13b, Clnk, Kbtbd7,
B3galt2, Zup1, Erbb4, Lrrc7, Ptpn4, Rtn3, Imp4, Wdr17, Gdap1, Ccnc, Slc16a14, Cfap54, Dlc1, Snrnp48, Oga, Jak2, Kpna1, Ptpn12, Tnpo1, Ctbs, Higd1a, Mkln1, Rbbp6, Zmat3, Veph1,
Zfp280c, Bmal1, Matr3, Nbeal1, Atp8b1, Lrp4, Rims2, Tlcd4, Tpd52, Lrrtm2, Cpped1, Prkcb, Gpm6a, Foxp3, Prrg3, Ltn1, Fzd3, Invs, Flrt2, Ift88, Dzip3, Dmtf1, Rnf214, Dmd, Inhba,
Ccdc77, Spock1, Tmem33, Atf7, Pbx1, Bmper, Xtbd1, Scnn1g, Fli1, Zfp583, Ylpm1, Dpp4, Cdh10, Sfpq, Nr3c1, Ppp1r7, Nedd4, Thap2, Pcdh10, Ahctf1, Glrb, Muc6, Rhobtb3, Nudcd1, Astn1,
Cpeb3, Sf3b1, Dnajc1, Nek4, Dusp11, Nxf1, Rttn, Zfp326, Hcn1, Sike1, Zdhhc21, Pdia3, Fstl5, Ttc3, Tceal9, Snx16, Lin7a, Lcorl, Cacna1e, Syncrip, Klf12, L1cam, Ntm, Myo9a, Elovl5,
Hspa4l, Golga5, Igsf9b, Sumo2, Ptger3, Mis18bp1, Parp6, Tnfrsf11a, Ids, KIAA1217, Ttc14, Ccdc190, Plagl1, Kmt2c, Tasor2, Samd12, Gja1, Anapc10, Efna5, Klrg1, Spire1, Cntn5, Ndnf, Gucy2f, Slc8a1,
Mastl, Elac1, Parp8, Myt1l, ZNF606, Fubp1, Gnb4, Ppip5k2, Usp34, Esyt2, ZNF644, Osbpl8, Phf10, Dnajc6, Rasgef1c, Kdr, MORC2, Cfap300, Pcsk1, Lingo2, Man2a1, Cbln1, Alcam, Ube2d3, Plpp4,
Gclc, Tac2, Sytl5, Bend6, Wif1, Cr1l, Nf1, Atrnl1, Snx14, Nr2f2, Gstz1, Cstf2, Pibf1, Bmpr2, Unc13c, Stag2, Oxr1, Nono, Rps6ka3, Marf1, Elp4, Nufip2, Slc30a4, Mrps2, Trps1,
Poglut1, Tasor, N4bp2, Snx10, Zfp696, Mllt11, Cntnap3, Trip11, Rictor, Oxt, Ldb2, Rasgef1b, Hmgcs1, Hnrnpc, Asxl3, Kcna2, Btbd1, Cobl, Il1rapl1, Zkscan8, Aggf1, Hycc2, Ift56, Fnbp1l, Mib1,
Rab27b, Ankhd1, Tmed8, Efcab12, Sdccag8, Dzip1, Abcd2, Strbp, Sh3glb1, Ubn2, Klhl10, Lsamp, Slc35f1, Mplkip, Nab1, Eif5b, Tenm1, Dnaja1, Usp15, Ndufa5, Rbm6, Hectd1, Lztfl1, Ranbp2, Slc9a7,
Wnk3, Pamr1, Atp2b4, Clock, Septin11, Dennd4a, Jcad, Blcap, Pcdh11x, Evi5, Zfp382, Grm3, Kdm1b, Ptprm, Ccni, Slc39a10, Ckap5, Bbs4, Atp13a5, Aff2, Cask, Irs1, Dicer1, Arhgef7, Tmem184c,
Snx13, Cdh11, Ntrk2, Ccnd1, Trip12, Ccdc82, Fbxo11, Gabrb1, Tmem255a, Smarce1, Tshz3, Ogt, Ssbp3, Creb5, Prdm10, Krit1, Spast, Pafah1b1, Smarca1, Ca10, Sec22b, Pcmtd1, Osgepl1, Spns1, Eps8l3,
Rbis, Galc, Rab3c, Ube3a, Yeats4, Pak3, Tbc1d32, Akirin2, Tbxas1, Jrkl, Alg11, Adk, Lrrc57, Ankrd13c, Sox5, Eeig2, Cxxc4, Arhgap32, Tmem130, Rgs7, Ripply3, Spmip3, Mapk9, Fastkd2, Tpm1,
Ube4a, Npas3, Glt8d2, Gmps, Rimklb, Rspo3, Vwc2l, Sparcl1, Plekhb2, Prr16, Fgf12, Tacc1, Ak4, Cpeb2, Stk32b, Cse1l, Ypel1, Tnn, Scn9a, Rab30, Rbm26, Anxa5, Cab39, Ptn, Septin7,
Ift80, Mettl16, Cldn5, Taf1, Nrxn1, Plch1, Flrt1, Pik3r1, Lnpk, Usp9x, Lrrtm3, Ppargc1a, Pcdha10, Npc1l1, Prom1, Sclt1, Htr3a, Rab3b, Atxn7, Ahi1, Sub1, Pik3ca, Abhd3, Zbtb25, Fabp7,
Hsf2, Smad2, Ptar1, Tlr4, Trim33, Pcdh19, Hnrnpm, Ccdc181, Ccdc110, Pum1, Tdrkh, Fem1b, Cd200, Prkx, N4bp2l1, Zbtb41, Eif5, Nnat, Senp7, Nrdc, Bdp1, Calb1, Nptn, Mrps15, Olfm2,
Dkkl1, Fam124b, Rbm39, Canx, Rnft1, Grm5, Lrrc4c, Dpys, Xpr1, Hspa5, Dync2h1, Pnpt1, Fam120a, Smchd1, Reln, Fam184a, Gria4, Rock1, Btbd8, Map1b, Zfp638, Qki, Neto2, Vps37a, Spag9,
Shisa9, Zbtb6, Myo5a, Prxl2a, Srsf11, Acbd3, Cep135, Elmo1, Atp6ap1, Nmd3, Uchl5, Rnf14, Dnajb14, Foxn1, Tnfaip8l3, Tet1, Scn2a, Cibar1, Slc4a4, Smc1a, KIAA0408, Pak2, Thoc2, Ankrd44, Epm2aip1,
Luc7l3, Fam120b, Dcaf10, Phyhipl, Pcdh15, Nek6, Ankrd29, Bltp1, Nsd2, Zfp704, Cacnb4, Tia1, Kctd16, Katnal1, Polb, Zfp207, Ntsr1, Wasf3, Slc5a3, Dst, Gsk3b, Cnot7, Zwint, Gsg1l, Prkar2b,
Xpo1, Idh3a, B3galt1, Cltc, Baalc, Man1a2, Cramp1, G3bp2, Atg5, Zmym6, Atxn2, Asxl2, Nek7, Rps6kb1, Acer1, Rxfp1, Gfpt1, Abcc5, Ankrd12, Zeb1, Tenm4, Kcnk10, Sack1h, Map2k6, Srpk2,
Ascl1, Nxph2, Kcnn3, Utrn, Rraga, Rrm2b, Ppm1b, Usp14, CNTNAP5, Enpp5, Omg, Mtmr6, Polr1f, Satb2, Slc25a37, Pard3, Leo1, Lpin2, Bbs7, Brd10, Zfc3h1, Rwdd1, Rnf227, Pea15a, Phf14,
Abce1, Smarca2, Shprh, Marcks, Trpc6, Rnasel, Mbd5, Manf, Shoc2, Slc1a2, Sumo1, Sppl2a, Morf4l2, Odf2l, Akap6, Exosc3, Parm1, Dusp19, Tpr, Hnrnph1, Ndufaf7, Map3k2, RABL2B, Pyurf, Rbm5,
Mios, Setbp1, Catspere1, Sema3a, Tgs1, Eif1ax, Slc12a6, Ptchd1, Spdl1, Tmem209, Akap10, Kif5b, Gprasp1, Eml6, Pgap1, Asah1, Cox16, Pum2, Igfn1, Serinc1, Ccdc163, Eif4b, Nin, Ndufv2, Kif21a,
Arl8b, Ctnnb1, Dpy19l4, Ccng1, Col19a1, Kazn, Mindy2, Ncoa2, Pth2r, Gpc3, Pdss1, Macf1, Dis3l, Peg10, Glce, Psip1, Zc2hc1a, Ythdc1, Prm1, Dcp2, Map2k4, Prkacb, Pkia, Jak1, Pbk,
Sc5d, Pcsk5, Prkaa2, Dnm3, Nfat5, Ggnbp2, Nrcam, Pten, Tbck, Sgtb, Dclre1c, Top2b, Lama3, Dennd5b, Ythdc2, Arhgef12, Tmem65, Epha3, Rbm25, P2ry13, Kcnq1, Akap9, Hnrnph3, Gcg, Aco1,
Msi2, Dtna, Syt4, Nae1, Slc16a7, Fhl1, Uchl3, Trappc8, Usp45, Nop58, Nap1l1, Neo1, Ak3, Tubb4a, Dek, Bmpr1a, Hecw2, Snx3, Wdr75, Fam135b, Mpdz, Nwd2, Ubr5, Abca12, Cct2,
Lpgat1, Dmxl1, Usp29, Krt222, Dynlt3, Unc79, Ahsa1, Rorb, Frmd3, Bicd1, Usp33, Ddx25, Zfp36l1, Cct8, Akap11, Kif5c, Plcxd2, Celf2, Iftap, Trim23, Sdha, Caprin1, Prepl, Kidins220, Cstf3,
Radx, Sox9, Sgpp1, Zfp518a, Snrnp27, Sbno1, Bean1, Coro2a, Pmepa1, Abca5, Brwd1, Ccser2, Epb41, Prpf4b, Mpp2, Ppa2, Mtm1, Hsdl2, Dcx, Pdia6, Paip2, Ccz1, Lgi2, Papola, Olfm3,
Rrm1, Arhgap5, Ucp3, Rufy3, Efr3a, ZNF169, Slitrk4, Mmp14, Sncaip, Ssbp2, Pgm2l1, Haus1, Zbbx, Tax1bp1, Dnajb4, Dcc, Ncor1, Rps24, Ireb2, ZNF804B, Htr7, Kbtbd3, Rnf11, Ptbp2, Klf6,
Tnks2, Lama2, Themis2, Tnfrsf19, Grk3, Cbll1, Ccdc15, Zbtb33, Klhdc2, Dnajb11, Iars1, Stip1, Mrpl16, Xylt1, Yme1l1, Grem2, Usp4, Terf1, Zfr, Uggt2, Wdr44, Dnal1

Gene set: GSE101112 0 V 4 J147 MOUSE
Study: GSE101112
